# NANOS1

Organism: Homo sapiens
Source: CM4AI KOLF21J CRISPRi Gene Perturbation Atlas, Harmonizome

Up-regulated genes (232):
ABRAXAS1 ACAT2 ACSBG2 ACY3 ACYP2 ADH1B AHDC1 AIPL1 ALDH8A1 ANGPTL6 ANKRD35 APOB APOBR ARHGEF33 ASAP1 ATP1A2 AXDND1 B4GALNT2 BSX C19orf67 C1orf105 C6orf118 C8orf89 CACNG3 CALHM1
CALML6 CAPNS2 CCDC166 CCDC185 CCDC190 CCDC9B CCR8 CD27 CD79A CD8B2 CDH10 CIDEA COL17A1 CRHBP CSAG1 CYP2W1 DEFB114 DEPP1 DPYSL2 DQX1 DRD3 EBLN1 ECM1 EDNRA EOMES
EPGN ERCC6 ESCO2 ETV3L FAIM2 FBLN7 FBXO7 FCMR FGD2 FLRT3 FOLR3 FOXC2 GABRA6 GAST GBP3 GBX1 GBX2 GCNA GJA3 GJB1 GJD3 GLUD2 GLYR1 GNAT1 GOLGA8S
GPR149 GPR25 GPR62 GPR65 GRAP2 H4C12 HAS1 HOXC4 HYAL4 IDI1 IFTAP IL1A IL4 IL4R IZUMO4 KCNJ9 KCP KLHL1 KLK12 KLK6 KRT24 LCT LILRB5 LMX1A LOC124900192
LRRC15 LRRC31 LRRC46 LRRN4 LY6L LYPD5 MEA1 MEOX2 MMP10 MT1M MTTP MYLK2 MYMK MYO1G MYOC NAA11 NABP2 NDP NFAM1 NHLRC4 NOP2 NOX3 NPPA NR2F2 NTN1
OAS3 OBSCN OLIG1 OR1C1 OR2J2 OR51T1 OR52E8 OXGR1 PABIR2 PCDHGA12 PDYN PECAM1 PGP PLA2G15 PLCXD3 PLEKHH1 PLEKHS1 PLIN4 POLRMT PPAT PPIL1 PPY PRB4 PRMT9 PRR18
PRSS33 PTGS1 PTK6 PTPRH PTTG2 RAB3D RAET1E RESP18 RHOU RNF141 RNF224 RNF227 RPN1 RSPH1 S100G SAMD11 SAP18 SBK1 SEPTIN14 SETSIP SF3B6 SH3TC1 SLC12A3 SLC22A25 SLC35G5
SLC38A8 SLITRK1 SMTN SP3 SPATA31G1 SPDYE11 SPMAP2L SRGAP2 ST6GALNAC1 ST8SIA4 STARD10 STARD3 STPG3 STRIT1 SURF2 TBX10 TCIM TCN1 TCP11L1 TENT5D TEX264 TF THPO THTPA TIMM13
TM4SF1 TMEM132C TMEM176A TMEM204 TMPRSS12 TMPRSS13 TMPRSS4 TMPRSS6 TNIP3 TOMM20L TOPAZ1 TPPP3 TPRX1 TRAPPC2L TTC17 TUBA1A TUBGCP6 UGT1A8 UTS2R VSIR VTCN1 WNT2 WNT8B ZAR1 ZFR
ZNF132 ZNF148 ZNF385B ZNF491 ZNF679 ZNF705D ZSCAN22
